Organism: Homo sapiens
Source: Enrichr library LINCS L1000 Chem Pert
Set type: genes differentially expressed after treatment with a drug or compound
Resource: https://clue.io/

Up-regulated or higher (15):
- WDR26 (WD repeat domain 26)
- BMP3 (bone morphogenetic protein 3)
- CACNA1I (calcium voltage-gated channel subunit alpha1 I)
- ASGR2 (asialoglycoprotein receptor 2)
- CAPRIN2 (caprin family member 2)
- EGFR (epidermal growth factor receptor)
- ADGRB1 (adhesion G protein-coupled receptor B1)
- KIF14 (kinesin family member 14)
- CCHCR1 (coiled-coil alpha-helical rod protein 1)
- NALF2 (NALCN channel auxiliary factor 2)
- NRIP1 (nuclear receptor interacting protein 1)
- BAHD1 (bromo adjacent homology domain containing 1)
- ATXN7L1 (ataxin 7 like 1)
- IMPG1 (interphotoreceptor matrix proteoglycan 1)
- SPP1 (secreted phosphoprotein 1)

Down-regulated or lower (32):
- EYA2 (EYA transcriptional coactivator and phosphatase 2)
- HBS1L (HBS1 like translational GTPase)
- KLK8 (kallikrein related peptidase 8)
- KIF18B (kinesin family member 18B)
- MAU2 (MAU2 sister chromatid cohesion factor)
- KAT7 (lysine acetyltransferase 7)
- IQCH (IQ motif containing H)
- HAVCR1 (hepatitis A virus cellular receptor 1)
- TMEM132A (transmembrane protein 132A)
- INO80B (INO80 complex subunit B)
- NPR2 (natriuretic peptide receptor 2)
- KHDRBS3 (KH RNA binding domain containing, signal transduction associated 3)
- NPM1 (nucleophosmin 1)
- TXNRD1 (thioredoxin reductase 1)
- KLHL20 (kelch like family member 20)
- ACAA2 (acetyl-CoA acyltransferase 2)
- PPFIBP2 (PPFIB scaffold protein 2)
- PRY (PTPN13 like Y-linked)
- CDK18 (cyclin dependent kinase 18)
- NRIP3 (nuclear receptor interacting protein 3)
- CRB1 (crumbs cell polarity complex component 1)
- LPAR2 (lysophosphatidic acid receptor 2)
- PPP1CA (protein phosphatase 1 catalytic subunit alpha)
- IPO9 (importin 9)
- NR2E3 (nuclear receptor subfamily 2 group E member 3)
- SNHG20 (small nucleolar RNA host gene 20)
- CRYGB (crystallin gamma B)
- PPIA (peptidylprolyl isomerase A)
- TM9SF1 (transmembrane 9 superfamily member 1)
- PRR5 (proline rich 5)
- COPS7B (COP9 signalosome subunit 7B)
- LMX1B (LIM homeobox transcription factor 1 beta)

Gene set: CPD001 MCF7 6H-sulfadiazine-10.0
